Set: Pparg OE mouse GSE10192 sample 2733
Species: Mus musculus
Database: Enrichr library Gene Perturbations from GEO
Study: GSE10192
Set type: genes differentially expressed after knockdown, knockout, mutation or overexpression of the named gene
Resource: http://www.ncbi.nlm.nih.gov/geo/

Up-regulated or higher (217):
1110059G02Rik, 1500009L16Rik, 2900054C01Rik, Abi3bp, Acadm, Actn3, Adam12, Adgrf5, Adh1, Adipoq, Agt, Akr1c14, Aldh3a1, Amy1, Angpt1, Aoc3, Arhgdib, Arsj, Aspa, BB144871, C1s1, C3, Ca3, Calml4, Camp,
Cav1, Cavin2, Cbr2, Ccl9, Cd1d1, Cd24a, Cdc42ep2, Cdo1, Cebpa, Ces1d, Ces1f, Chst7, Cirbp, Clu, Cmbl, Cndp1, Coxfa4, Crlf1, Csad, Scp2, Ctf1, Cxcl12, Cyb5a, Cyp2f2, Dbi,
Dio3os, Dipk1a, Dpep1, Dusp22, Ebf1, Ecm1, Ecrg4, Efemp2, Ehd3, Eif1ad6, Eif1ad8, Emc2, Enpep, Epas1, Ephx2, Errfi1, Eva1a, Exoc3l4, Fabp4, Fap, Fbxw22, Fgf7, Fgfrl1, Foxc1, Frzb,
Fstl1, Fxyd1, Fyb1, G0s2, Gas2, Gatb, Gdpd2, Ggh, Ggt5, Ginm1, Gja1, Gjb2, Glrx, Glul, GM19491, Gm2a, Gm7334, Gpm6b, Gpx8, Gsta4, Gstt1, Gzmd, Gzme, Higd1c, Hp,
Hrct1, Hsd11b1, Hspa1b, Hspb6, Id1, Id4, Idh1, Ifna9, Igf1, Igfbp4, Il15, Il17d, Il1rn, Il7, Islr, Kcnmb2, Kitl, Klk1b5, Kng1, Lce1i, Lce3f, Limch1, Lpl, Lrg1, Ltbp2,
Man1a, Ebf3, Marcksl1, Matn2, Mcts1, Mela, Mfap5, Mgst2, Mgst3, Mir682, Mme, Mmp13, Mpeg1, Mrps6, Mustn1, Myl9, Naalad2, Nat8, Nat8f5, Ndufv3, Nherf1, Nid2, Nipsnap1, Nrn1, Ogn,
Olfml2b, Omg, Orm1, Orm2, Otor, Pabir2, Pappa, Pcolce2, Pf4, Plaat3, Plin4, Plpp3, Ppp1r3c, Proscos, Prss23, Ptn, Rab9, Ramp2, Rarres2, Rasgrp2, Rgcc, Rgs2, Rras, Rspo2, Rspo3,
Rtl8c, Rtn4rl1, S100a13, S100a4, Serpina1c, Serping1, Sfrp1, Slc22a2, Gda, Slc5a3, Sned1, Snx18, Sorbs1, Spaca3, Sparcl1, Speer3, Steap4, Sulf2, Sult1a1, Susd2, Synm, Tagln, Tcl1b3, Tgfbr3, Thbs2,
Timp4, Tlcd2, Tmem37, Tmem86a, Tmsb15l, Tmsb4x, Tnfrsf21, Tnfsf11, Tspan12, Tuba1c, Tuba3b, Umad1, Vcam1, Vegfc, Vegfd, Vkorc1, Xlr

Down-regulated or lower (383):
Vldlr Dancr Gcnt1 Gpt2 Zc3h18 Mcm5 Snhg12 Astn1 Rerg Slc19a2 Dusp6 Trib3 Iars1 Dlx6os1 Manba Ahr Hey1 1700086O06Rik Ddias Gpr155 Pals2 Xylb Pdgfa Khdrbs3 Eda2r
Fbxl2 Snhg4 Ifrd1 2310047K21Rik Gm15867 Elovl4 Plk4 Rhbdd1 Magef1 Cdc6 4930422N03Rik Nob1 Isg15 Rad51ap1 Mcm8 Eno2 Fbxo5 Pgghg Igip Nuf2 Zfp930 Gm46901 Espl1 Fmod Ifit2
Arhgef3 Parp8 Ercc5 Dsn1 Trip13 C030034I22Rik Prkg2 Dysf E2f7 Fn1 Sbk1 Slco3a1 Ampd3 9330199F22Rik Il33 Pla2g4a Paqr3 Xpot Sema3a Utp20 Tnfrsf19 Rcc1l Sanbr Ndrg4 Pycr1
Vac14 Rbm19 Ccna2 Col4a5 Cgref1 Lama1 Gpnmb Smpd3 Pard3 Usp18 Tcf7 Magi2 Ca6 Cdt1 Itga6 Nlrc5 Smtn Fabp5 Bcat1 Ndc80 1110002L01Rik Mir100hg Reps1 Pappa2 Zfy2
Gas2l3 Ddx19a Plxnc1 Tars1 Irgm2 Cd109 Gm8096 Zbtb39 Pdgfd Fnip2 BC010981 Ltc4s Fbn2 Inf2 Isg20 Cdsn 2900093K20Rik Ttc27 Zfyve26 LOC497255 Chac1 Insc Polr1e Apcdd1 Tenm4
Itga10 Lrrc75b Tst Kcnt2 Epha3 Plac8 Mcm2 Celf5 Cyb5r1 Gadd45a Racgap1 Htatip2 Eps8 Skil Stmn1 Depdc1a Cpeb1 Depdc7 Ifi44 Cenpl Glce Gm38403 Stbd1 Mcm7 Tex30
GM3601 H2ac23 Cpa6 Eprs1 Asns Ncapg2 Yy2 Tapt1 Lamb2 Tnn Prr5l Timp3 Plce1 Hmmr Axl Ncapg 4930579G24Rik Ahnak2 Sybu Spata13 Dock5 Enoph1 Zwilch D1Ertd448e Tmem45a
Ifit1 Foxd1 Nop58 2610300M13Rik Myc Ect2 Tbx2 Smpdl3b Cdkn1a Mex3b Srgn Tnfrsf11b LOC100503611 Pkp4 Cnppd1 Pde8a AW046287 Sgo2a Fam110a 3021401N23Rik Klhl2 Cenpi Gdnf Psat1 Ccne2
Cavin4 4933411D12Rik Apobr Mybbp1a Zfp365 Ccn4 Oasl2 Dpysl3 Zmat3 H2ac19 2610019N06Rik BC027231 LOC100504837 GM20245 Aurkb Mettl14 Fat1 LOC100505088 Dctd Pus7 Kntc1 Slc1a4 Gadd45g Trmt1 Nmrk1
1700100M05Rik Carmil1 Megf10 Cdkn3 Ptprv Rell1 Slc7a1 A130014A01Rik Ska3 Hoatz Mthfd1l Shcbp1 Steap1 4933431K14Rik Grb10 Afap1l2 Gars1 Myh10 Col11a1 Serinc5 Bub1 Rin1 P4htm Gask1b Ccnb2
LOC100504348 Cpsf2 Egr1 Ppid Srpx Trim37 1500015A07Rik Mettl25 Chd1l Prc1 Met Olfm1 Ice1 Kcnj8 Kif11 Esco2 Gsta2 Urb2 Shmt2 Calcb Cth Pla2g12a Mef2c Timm8a1 Lama4
AU020206 Otud1 Pth1r Pfas Runx3 Cacnb3 Ckap2 Dmp1 Sertad4 Pbk Cep55 Dubr Vat1 Klhl30 Bhlhe40 Wnt4 Lars1 Ptgs2 Mki67 4732440D04Rik Abcc4 Pde5a Aqp1 Gpc4 Zbtb41
Lifr Spag5 B330016D10Rik Slc39a10 Armcx1 Atf5 Slc7a5 Phka1 Kif20a Lrp4 Lum Cep83 Hsdl1 Mertk Rfc4 Aqp5 Rad51 Ndrg1 Uggt2 Ttk Kcnk2 Efnb2 Oip5 Pacs2 Pbx3
Gm10336 Lig4 Fgfr1 Tgtp1 Rassf5 H4c2 Arhgap11a Ccnk GM20309 Gt(ROSA)26Sor Zfp382 Egr2 Mthfd2 H4c3 Tnfrsf12a Mreg Fam111a Gm15417 Pprc1 Retreg1 Ncf4 Spdl1 Rab4a LOC100504423 Avil
Cenph Klf10 Sap30 Klf4 Arl4c Farp2 Cdca8 Peg12 Arhgef2 Mlf1 Aldh1l2 Cahm Col5a1 Cd44 Mid1ip1 Prex2 H2bc21 Pck2 Lrpprc Ddx39a Pcif1 Mnd1 Psph LOC100505161 F630007L15Rik
Melk Ube2t Apol9b Cdca5 Zfp658 Slc41a2 Irx3 Ero1a
